# LJP005 BT20 3H-PF-431396-10

Organism: Homo sapiens
Source: Enrichr library LINCS L1000 Chem Pert
Set type: genes differentially expressed after treatment with a drug or compound
Resource: https://clue.io/

Up-regulated or higher (16):
COL11A1, MFAP5, CELF2, ADH1B, GPX3, TIMP3, ACOX2, PLAC8, CD44, GSTT1, RUBCNL, FHL1, LTB, GSAP, USP7, WFDC2

Down-regulated or lower (53):
ARID4B, ATF3, AURKA, BAMBI, BHLHE41, CBR3, CCL18, CDC25A, CDCA4, CDKN2C, CEBPA, DDIT4, DUSP1, DUSP5, EGR2, EIF5, ELANE, FZD7, GADD45A, HES1, HOXA5, IER2, IER3, IER5, JUNB,
KLK10, KLK6, KRT14, KRT17, KRT5, KRT6B, LGALS1, MAFF, MCL1, MYC, NFKBIA, PCDH9, PLK2, POLR1C, PTGER4, RARRES1, RRM2, S100A8, SGK1, SPRR1B, SPRR3, SPRY2, SRGN, TBX3, TFAP2A,
TIPARP, TM4SF1, YTHDF1
